Organism: Mus musculus (genes given as human orthologs)
Source: Harmonizome dataset RummaGEO Gene Perturbation Signatures
Set type: gene perturbation
Association: gene-gene perturbation associations by differential expression of genes across RNA-seq samples from NCBI GEO
Measurement: gene expression by RNA-seq

Increased expression (218):
TRPC3 PTH1R SOD3 GRIK2 TEK PTPRD CELSR1 PCSK5 NXPH1 ABCC6 GPC1 SEMA6D ALDH8A1 CYP4F22 DNASE1L3 NDRG2 CORO2B EGFL7 REEP6 ADGRF5 ADTRP CDC50B GLUL RAPGEF4 DCN
ST3GAL6 AMOTL1 ACSL1 GGT5 ABHD15 CANT1 AMDHD1 CYGB EXOC3L1 FAM47E LTBP4 TMEM204 PEX39 ARHGEF37 PLSCR4 ACSS3 PLEKHB1 PRLR IGSF10 PRELP COL5A1 ABCG5 CLIP3 ESRRG SULT1A1
STAB2 HEBP1 PEX11G SPARCL1 EPHX2 RCSD1 MAT1A FAM167B FGD5 FMC1 MGLL IDO2 ACOX1 SP5 N4BP2L1 OAT ECH1 PTPRB RNF157 ADAMTSL3 PDGFRB COL6A3 GALNT15 NUDT12 CLEC4F
SLC17A3 CA14 ADAMTS2 TINAGL1 SUCNR1 VTN LAMB1 PLVAP ABAT CCL19 PLEKHH2 C1QTNF1 BPHL IL16 EMILIN1 COLEC10 ADH4 GALM TXNIP DENND2A CLEC14A LAMA4 CCL21 RERG APOA5
CTH TNXB ROBO4 KDR DHDH SLCO2B1 LRAT GPHN SIRT3 LMTK1 FTCD ACSM5 PECR NUTF2 CYP19A1 BAAT MYLK NR1I3 CPOX TAT HAND2 ETNK2 SLC25A34 AASS DHTKD1
USP2 P2RY4 SLC25A42 SRD5A1 PBX1 CDH18 VIPR1 TDO2 HAL SRR PFKFB2 COL14A1 DECR2 VWCE ADGRA2 CPN2 GDF10 VKORC1 CYP2E1 SDS AHSG H3C13 SOX18 ROBO2 PAQR9
KCNA2 INSL3 COQ8A NRG2 PRKCH PXMP2 ADGRV1 BGN SLC37A4 SRPX2 ACAT1 EHD3 NOTUM ENG TMCC2 TBX3 MCTP2 ATOSA PDZK1 ADK CLEC4G TMT1B AQP1 PCDHA6 ASIP
CMBL ADAM23 NTN1 MAF HMGCS2 PANK1 TLCD4 SLC7A2 PCK1 SHANK3 NHLH2 ESAM RARRES1 SLC35E2B MRC1 NUDT7 AHCY SLC1A2 CHDH SLC25A47 G6PC1 CYP4B1 FBN1 RAMP1 GDF2
H3C1 ACKR5 SCNN1A ADGRL1 COL5A3 DPT INHBE ACSM3 STARD8 SCARF1 H2AC19 PCP4L1 PDE1A HYKK KMO NKD1 SNCAIP ABCC9

Decreased expression (343):
ABCC5, ABL2, ACP1, ACTB, ACTN1, ADSS2, AEN, AFDN, AGFG1, AIDA, AIMP2, AJUBA, AK6, ANAPC4, ANKFY1, ANKRD52, ANP32B, ARF6, ARHGEF5, ARL1, ARL8A, ARPC5, ATF4, ATIC, ATOSB,
ATP2A2, BCL10, BIN1, BLCAP, BMP8B, BRD2, BTG1, BZW2, C18orf54, CAD, CAPN2, CAPZA1, CARM1, CCDC120, CCDC6, CCND3, CCT6A, CCT8, CDC5L, CDK9, CDT1, CFDP1, CFL2, CHD4, CHMP2B,
CHMP4C, CLASP1, CLIC1, CMPK1, CNBP, CNN2, CPNE2, CREB5, CSRNP1, CTTN, CYB561A3, DDR1, DDX1, DDX21, DDX39B, DDX52, DESI2, DGKD, DHX29, DHX37, DIPK1A, DNAJA2, DNMT1, DOT1L, DSPP,
DUSP16, DUSP22, DUSP8, DYNC1I2, DYNC1LI1, DYNC1LI2, DYNLL1, E2F4, EEF1E1, EFHD2, EFL1, EHD1, EHD4, EIF2S3, EIF3M, EIF4A1, EIF4G2, ELOVL7, EPS15, ESD, ETS2, EXOSC1, F2RL1, FASTKD3, FBXW11,
FHL3, FOXK2, FTSJ3, FUS, FZR1, G3BP2, GML, GNA13, GOLGA7, GOLM1, GPATCH4, GSR, HEATR1, HMGA1, HNRNPAB, HNRNPF, HNRNPK, HPRT1, HSPH1, IARS1, IER5, IFNGR1, IGF2BP1, IGF2BP2, IGSF8,
IKBKE, IL13RA1, IL17RA, IQGAP1, IRF5, ISG15, ISG20L2, ITGA3, ITGB1, JMJD6, JPT2, KCTD9, KDM1A, KHDRBS1, KLF16, KLF6, KMT5A, KRT18, KRT5, KRT8, LAMC2, LARP1, LAS1L, LRRC8D, LRRFIP2,
LTV1, M6PR, MAK16, MAP7D1, MAPK1IP1L, MAPK7, MED15, MED21, MFAP3, MIER2, MLKL, MORF4L2, MOSPD1, MSL1, MTAP, MTHFD2, MYBBP1A, MYO10, MYO9B, NAA20, NAP1L1, NARS1, NCOR2, NFKB1, NFX1,
NID1, NOC2L, NOP14, NOP2, NOP56, NR2C2AP, NRAS, NSA2, NSUN2, NUP205, NUP50, NUP98, P4HA2, PA2G4, PABPC1, PABPC4, PAFAH1B3, PARP12, PATL1, PBDC1, PDLIM7, PEA15, PGAM1, PGM1, PGS1,
PHAX, PHF13, PHRF1, PIK3CB, PIP4K2B, PLEKHA3, PLK2, PNO1, POGLUT2, POLD3, PPFIA1, PPP1R42, PPP2R5B, PPRC1, PRELID3B, PRKCD, PRKX, PRMT1, PRPF19, PRPF3, PSMD1, PTPN11, PTPN21, PTPN23, PXDC1,
PYGB, RAB11FIP1, RAB11FIP5, RAB3GAP2, RALA, RANBP1, RAP1B, RAP1GDS1, RARS1, RASSF1, RBBP7, RBM17, RCC2, RHEB, RHOQ, RIGI, RIOK3, RNASE12, RNF213, RPL5, RPS6KA4, RRP15, RRP1B, RTKN, RWDD1,
SAMD4A, SBDS, SCRIB, SDCBP, SEPHS1, SEPTIN11, SERBP1, SERINC5, SET, SGSM1, SH3BP2, SH3BP4, SH3GLB1, SH3PXD2B, SHTN1, SIRAL2, SLC12A4, SLC26A1, SLC39A6, SLC7A1, SMOX, SMS, SMURF1, SNRPD1, SNX4,
SNX5, SORBS2, SPECC1, SRC, SRF, SRP19, SRPK1, SRXN1, STAT1, STK38L, STX12, SUMO2, TAF5L, TARBP1, TARS1, TCIRG1, TCP1, TDG, TDRD7, TES, TEX10, TFDP1, TFG, TJP2, TLCD3A,
TMEM184B, TNFRSF12A, TNK2, TOX4, TPD52, TPM1, TRAF3, TRIM28, TRMT61A, TSPAN9, TSR1, TUBB6, TWF1, TXNDC9, UBA2, UBE2D3, UBE2Z, UHRF2, URB2, UTP11, UTP4, UTS2B, UXS1, VARS1, VASP,
VCL, WDR1, WDR12, WDR3, WDR36, WDR77, XRN2, YARS2, YBX3, YRDC, YWHAE, YWHAG, YWHAH, ZFAND2A, ZMAT3, ZMYND19, ZSWIM4, ZYX

Gene list: GSE157233_1_v_4_a1cf_mouse
hepatocytes wt strain c57bl/6j age 12 weeks isolated vs liver 12mo acf ko strain a1cf / age 12 months (RummaGEO, )
Study: GSE157233
Link: https://rummageo.com/term-search?q=GSE157233
